# Binimetinib_NCI-H1573

Organism: Homo sapiens
Source: Harmonizome dataset Tahoe Therapeutics Tahoe 100M Perturbation Atlas
Set type: drug perturbation
Association: gene-drug perturbation associations by differential expression of gene following drug perturbation
Measurement: gene expression by RNA-seq

Binimetinib perturbation in NCI-H1573 cell line (Tahoe Therapeutics)

Increased expression (100):
TXNRD1, FTH1, IGFBP5, GPRC5A, HSP90B1, MYOF, SEMA3C, PDE4D, CPE, RNF213, DSPP, PM20D1, ENO1, NR3C1, GCLC, GAPDH, LIMCH1, HYOU1, DSCAM, SLC7A11, LDHA, AKAP9, GNPDA1, CCSER1, P4HB,
CALR, LMO7, TMTC2, ELF3, IGFBP3, NTN4, IRS2, ERO1A, TES, GOLGB1, PCBP2, AHR, AKR1C1, ARIH1, UGDH, TUFT1, CYP24A1, BNIP3, DOCK5, FZR1, PKM, PTPRD, ALCAM, SRRM2, EEF2,
RALGAPA2, B2M, TTC3, LRP1B, CAV1, CABLES1, DYNC1H1, PDIA3, ARHGEF38, YBX3, CAV2, MYL6, ST14, MACC1, KRT7, BCL9L, TJP1, SCD, ADAM9, NFE2L1, NFIB, EIF4B, DNAJC3, RPL3, TMF1,
YWHAZ, NEBL, PDIA6, PABPC1, SLC9D1, ZBTB20, VMP1, GAREM1, ABCC2, AHNAK, PIK3R3, PDXDC1, P4HA1, ENO2, DST, ATP1B1, NAALADL2, CST3, PER2, FOS, GRAMD1B, CANX, CLIP1, GFPT1, SLC38A1

Decreased expression (100):
- THSD4 (thrombospondin type 1 domain containing 4)
- LAMC2 (laminin subunit gamma 2)
- PTPRM (protein tyrosine phosphatase receptor type M)
- PITPNC1 (phosphatidylinositol transfer protein cytoplasmic 1)
- PHLDA1 (pleckstrin homology like domain family A member 1)
- RICTOR (RPTOR independent companion of MTOR complex 2)
- TPT1 (tumor protein, translationally-controlled 1)
- H1-0 (H1.0 linker histone)
- MT2A (metallothionein 2A)
- KCNMA1 (potassium calcium-activated channel subfamily M alpha 1)
- MCTP1 (multiple C2 and transmembrane domain containing 1)
- STC1 (stanniocalcin 1)
- SOD2 (superoxide dismutase 2)
- SEMA4B (semaphorin 4B)
- TMSB10 (thymosin beta 10)
- CDCP1 (CUB domain containing protein 1)
- PTGS2 (prostaglandin-endoperoxide synthase 2)
- PTPN12 (protein tyrosine phosphatase non-receptor type 12)
- SMAD3 (SMAD family member 3)
- SHANK2 (SH3 and multiple ankyrin repeat domains 2)
- NDRG1 (N-myc downstream regulated 1)
- SLTM (SAFB like transcription modulator)
- ITGB1 (integrin subunit beta 1)
- PTPRJ (protein tyrosine phosphatase receptor type J)
- TOP1 (DNA topoisomerase I)
- EGFR (epidermal growth factor receptor)
- RASA2 (RAS p21 protein activator 2)
- AGO2 (argonaute RISC catalytic component 2)
- IER3 (immediate early response 3)
- MCL1 (MCL1 apoptosis regulator, BCL2 family member)
- RAB7A (RAB7A, member RAS oncogene family)
- KANSL1 (KAT8 regulatory NSL complex subunit 1)
- NPAS2 (neuronal PAS domain protein 2)
- LAMA4 (laminin subunit alpha 4)
- GSK3B (glycogen synthase kinase 3 beta)
- RUNX1 (RUNX family transcription factor 1)
- HSPA5 (heat shock protein family A (Hsp70) member 5)
- NABP1 (nucleic acid binding protein 1)
- ATP13A3 (ATPase 13A3)
- RPS24 (ribosomal protein S24)
- ANKRD10 (ankyrin repeat domain 10)
- UVRAG (UV radiation resistance associated)
- ZFAND6 (zinc finger AN1-type containing 6)
- S100A10 (S100 calcium binding protein A10)
- ATG7 (autophagy related 7)
- RAP1B (RAP1B, member of RAS oncogene family)
- BTG1 (BTG anti-proliferation factor 1)
- MAP3K20 (mitogen-activated protein kinase kinase kinase 20)
- CEMIP (cell migration inducing hyaluronidase 1)
- HERC4 (HECT and RLD domain containing E3 ubiquitin protein ligase 4)
- BMAL2 (basic helix-loop-helix ARNT like 2)
- RBPJ (recombination signal binding protein for immunoglobulin kappa J region)
- TBC1D22A (TBC1 domain family member 22A)
- RPS6KA3 (ribosomal protein S6 kinase A3)
- ITGA2 (integrin subunit alpha 2)
- MARK3 (microtubule affinity regulating kinase 3)
- NDE1 (nudE neurodevelopment protein 1)
- SLC25A37 (solute carrier family 25 member 37)
- UBC (ubiquitin C)
- MAP4K4 (mitogen-activated protein kinase kinase kinase kinase 4)
- TMEM165 (transmembrane protein 165)
- SERPINB1 (serpin family B member 1)
- MARF1 (meiosis regulator and mRNA stability factor 1)
- SMURF1 (SMAD specific E3 ubiquitin protein ligase 1)
- SEPTIN10 (septin 10)
- LAMB3 (laminin subunit beta 3)
- KDM3A (lysine demethylase 3A)
- TRAF3 (TNF receptor associated factor 3)
- TNFAIP8 (TNF alpha induced protein 8)
- RNMT (RNA guanine-7 methyltransferase)
- LRCH3 (leucine rich repeats and calponin homology domain containing 3)
- SAMD4A (sterile alpha motif domain containing 4A)
- NGLY1 (N-glycanase 1)
- NF1 (neurofibromin 1)
- PPP6R3 (protein phosphatase 6 regulatory subunit 3)
- ENSA (endosulfine alpha)
- PAN3 (poly(A) specific ribonuclease subunit PAN3)
- RPL35A (ribosomal protein L35a)
- MYO1D (myosin ID)
- PYGL (glycogen phosphorylase L)
- NTSR1 (neurotensin receptor 1)
- NAMPT (nicotinamide phosphoribosyltransferase)
- RLF (RLF zinc finger)
- OSMR (oncostatin M receptor)
- USP3 (ubiquitin specific peptidase 3)
- WSB1 (WD repeat and SOCS box containing 1)
- PRRC2C (proline rich coiled-coil 2C)
- PTK2 (protein tyrosine kinase 2)
- MT1X (metallothionein 1X)
- GM2A (ganglioside GM2 activator)
- WASF2 (WASP family member 2)
- BACE2 (beta-secretase 2)
- HMGA1 (high mobility group AT-hook 1)
- ARID4B (AT-rich interaction domain 4B)
- CAPN2 (calpain 2)
- UBE2O (ubiquitin conjugating enzyme E2 O)
- CD163L1 (CD163 molecule like 1)
- ARPC2 (actin related protein 2/3 complex subunit 2)
- KCMF1 (potassium channel modulatory factor 1)
- CSTB (cystatin B)
